Organism: Homo sapiens
Source: Harmonizome dataset Carcinogenome Chemical Perturbation Carcinogenicity Signatures
Set type: small molecule perturbation
Association: gene-small molecule perturbation associations by differential expression of gene following small molecule perturbation
Measurement: gene expression by L1000 assay

Increased expression (26):
CHN1 RAB11FIP1 TBC1D10C MAP7 EDEM1 HERC6 TREM1 P4HTM DYNLT3 SMARCD2 RRAGA ATP11B FZD7 IKBKE NUDT9 BAX MCUR1 RGPD2 PDLIM1 CNPY3 BTK MCM3 ADAT1 TBCC NOSIP
PAF1

Decreased expression (23):
- DHRS7 (dehydrogenase/reductase 7)
- DNAJA3 (DnaJ heat shock protein family (Hsp40) member A3)
- ITFG1 (integrin alpha FG-GAP repeat containing 1)
- CD320 (CD320 molecule)
- BLCAP (BLCAP apoptosis inducing factor)
- CHMP4B (charged multivesicular body protein 4B)
- GTPBP8 (GTP binding protein 8)
- ST6GALNAC2 (ST6 N-acetylgalactosaminide alpha-2,6-sialyltransferase 2)
- MEST (mesoderm specific transcript)
- CCNB2 (cyclin B2)
- MAPK13 (mitogen-activated protein kinase 13)
- GNAS (GNAS complex locus)
- RAI14 (retinoic acid induced 14)
- DUSP11 (dual specificity phosphatase 11)
- AZGP1 (alpha-2-glycoprotein 1, zinc-binding)
- ATP6V1D (ATPase H+ transporting V1 subunit D)
- TLE1 (TLE family member 1, transcriptional corepressor)
- OXA1L (OXA1L mitochondrial inner membrane insertase)
- PPP2R5E (protein phosphatase 2 regulatory subunit B'epsilon)
- RGS20 (regulator of G protein signaling 20)
- ZMIZ1 (zinc finger MIZ-type containing 1)
- TXNRD1 (thioredoxin reductase 1)
- CHIC2 (cysteine rich hydrophobic domain 2)

Gene set: CRCGN013_HEPG2_24H:F11
DMSO perturbation at 24 h in HEPG2 (Carcinogenome)
